Gene set: LJP008 HEPG2 24H-MK-1775-0.37
Species: Homo sapiens
Database: Enrichr library LINCS L1000 Chem Pert
Set type: genes differentially expressed after treatment with a drug or compound
Resource: https://clue.io/

Up-regulated or higher (55):
ABCG1, ASNS, BCL6, BHLHE41, C2CD2L, CDKN1A, CHGB, CLEC2B, CRISPLD2, CSTA, CXCL13, CXCL2, DDIT4, DUSP1, DUSP14, ELF3, EML3, EPS8L2, FAS, FDXR, HK1, ICAM1, IL6, KCNMA1, KRT7,
LAMB3, LCN2, LGALS8, LRP10, MDM2, MICALL1, MLPH, MME, MTHFD2, NEFL, PCK2, PHGDH, PHLDA2, PTGS2, RARRES1, SCNN1A, SCPEP1, SELENBP1, SERPINA1, SERPINE1, SNAP25, SPOCK2, TCTA, TGM2, TWF2,
TXNIP, UCHL1, VLDLR, WFDC2, ZMAT3

Down-regulated or lower (67):
- ADD3 (adducin 3)
- ADI1 (acireductone dioxygenase 1)
- AGPAT5 (1-acylglycerol-3-phosphate O-acyltransferase 5)
- APOA1 (apolipoprotein A1)
- AQP3 (aquaporin 3 (Gill blood group))
- ASPN (asporin)
- AXIN1 (axin 1)
- BIRC5 (baculoviral IAP repeat containing 5)
- CASP7 (caspase 7)
- CBX3 (chromobox 3)
- CCNA2 (cyclin A2)
- CDC25A (cell division cycle 25A)
- CDC25B (cell division cycle 25B)
- CDCA4 (cell division cycle associated 4)
- CTBP2 (C-terminal binding protein 2)
- CXCL12 (C-X-C motif chemokine ligand 12)
- DCUN1D4 (defective in cullin neddylation 1 domain containing 4)
- DHRS2 (dehydrogenase/reductase 2)
- DLGAP5 (DLG associated protein 5)
- DSCC1 (DNA replication and sister chromatid cohesion 1)
- DUSP3 (dual specificity phosphatase 3)
- ECT2 (epithelial cell transforming 2)
- EIF5A (eukaryotic translation initiation factor 5A)
- FABP7 (fatty acid binding protein 7)
- FBXL12 (F-box and leucine rich repeat protein 12)
- FDFT1 (farnesyl-diphosphate farnesyltransferase 1)
- FNBP1 (formin binding protein 1)
- GDPD5 (glycerophosphodiester phosphodiesterase domain containing 5)
- GINS1 (GINS complex subunit 1)
- GLIPR1 (GLI pathogenesis related 1)
- H4C3 (H4 clustered histone 3)
- HAT1 (histone acetyltransferase 1)
- HMGB3 (high mobility group box 3)
- HMGCS1 (3-hydroxy-3-methylglutaryl-CoA synthase 1)
- HOMER3 (homer scaffold protein 3)
- HPGD (15-hydroxyprostaglandin dehydrogenase)
- KRAS (KRas proto-oncogene, GTPase)
- LGALS1 (galectin 1)
- LYPLA1 (lysophospholipase 1)
- MAD2L1 (mitotic arrest deficient 2 like 1)
- MCAM (melanoma cell adhesion molecule)
- MELK (maternal embryonic leucine zipper kinase)
- MPO (myeloperoxidase)
- MSMO1 (methylsterol monooxygenase 1)
- MTERF3 (mitochondrial transcription termination factor 3)
- NR1H2 (nuclear receptor subfamily 1 group H member 2)
- NR2F1 (nuclear receptor subfamily 2 group F member 1)
- NR2F2 (nuclear receptor subfamily 2 group F member 2)
- NREP (neuronal regeneration related protein)
- NSDHL (NAD(P) dependent 3-beta-hydroxysteroid dehydrogenase NSDHL)
- PBK (PDZ binding kinase)
- PCOLCE2 (procollagen C-endopeptidase enhancer 2)
- PPP1R3C (protein phosphatase 1 regulatory subunit 3C)
- PRPF4 (pre-mRNA splicing tri-snRNP complex factor PRPF4)
- PSRC1 (proline and serine rich coiled-coil 1)
- RAP2A (RAP2A, member of RAS oncogene family)
- RRM2 (ribonucleotide reductase regulatory subunit M2)
- SELENOW (selenoprotein W)
- SERPINE2 (serpin family E member 2)
- SKP2 (S-phase kinase associated protein 2)
- SMAD1 (SMAD family member 1)
- SPINK2 (serine peptidase inhibitor Kazal type 2)
- TCF7L2 (transcription factor 7 like 2)
- TCTN1 (tectonic family member 1)
- TEX30 (testis expressed 30)
- TFDP1 (transcription factor Dp-1)
- ZDHHC6 (zDHHC palmitoyltransferase 6)
